Organism: Homo sapiens
Source: CM4AI KOLF21J CRISPRi Gene Perturbation Atlas, Harmonizome

Up-regulated genes (209):
ARLN, ELOA, SFTPB, FGF18, CLEC1A, OR52A5, GLUD2, RGS11, BIRC3, IL17C, TMEM235, GTSF1, MID1, SLC37A2, EIF4G2, VSTM2A, VWA7, IFNK, CAMK2A, ZAP70, CAPN9, CYBA, MKLN1, MS4A6E, PTTG2,
REN, HMGCLL1, RSPO3, CCDC78, THPO, DAPK1, KLF9, HHLA2, BSND, STKLD1, MOV10L1, C1orf202, SLC9A2, PON1, RXYLT1, TMEM203, DCST1, OAS2, SPAG8, CTAGE9, PHOSPHO1, FITM1, SQOR, HGD, CACNA2D4,
B3GALT2, BPIFC, NXPH4, ZNF862, VPS26B, LGALS7B, RHOJ, MAGEA2, GMCL2, MXRA5, SPAG11A, RAB5IF, HMGCS2, TEX12, MCHR1, RDH14, CFP, ASMT, HCFC2, RBM25, SLC32A1, MILR1, FGD4, PIDD1, TMIGD3,
SMCO3, CAMKK2, SERPINA10, S100A5, CSTL1, OR52P1, PF4V1, TIGIT, TAPBPL, SLAMF1, MEIS2, MOB2, PRTN3, ZNF648, PLEKHG7, TBC1D22A, MAGEB1, OVOL3, VMP1, NUP54, CD1D, CCDC154, PGBDF, ZNG1A, MEP1B,
GLRA3, APOA1, HTR3B, SLC15A5, SUN3, FAM240C, SHOX, LRRC61, FLI1, DHH, ERRFI1, KCNAB3, MAB21L1, LRG1, CDK5R2, PIGZ, RBL1, ALOX15B, ACTL10, UGT2A1, IL19, TFEB, NHLRC4, HLF, C10orf67,
PBOV1, ABCA4, CYC1, GCNT3, SCN4A, SPATA31H1, NUTM2D, MB, PHAF1, GREP1, RASD2, GJB3, PDC, C1orf116, EPHA3, OTOP1, GPR26, SLC23A3, SERPINA11, GNAT3, CLCNKB, CLEC18B, ACSL1, C7orf57, LMOD3,
PIK3C2G, SERPINB11, ZCCHC12, IZUMO3, ERAS, GDF6, LIPJ, CCDC185, PLSCR1, SERPINB3, MAT2B, GCKR, ERICH4, ZNF215, DEFB131B, PLPP4, FYB1, MOB4, IRX4, DLL4, OCIAD2, SPMIP1, CACNG3, ANO3, GAD2,
CHAF1A, CYP4F12, CCDC170, KLHL28, OR6C68, RBBP8NL, FUT3, PLAAT3, PCDHB12, MYMX, RPS3, RNASEK, PNMA6F, GNLY, ACER1, GABRA6, SPINK9, FRS3, PSD2, SLC25A45, OSR1, FBXO40, RAX, C1orf162, NPIPB8,
MIXL1, PODN, LIX1, GPR132, TTC9B, ROM1, PRSS21, PDE6C, DLX3

Silenced gene: PRSS35
